# DRAM1

Organism: Homo sapiens
Source: Harmonizome dataset LINCS L1000 CMAP CRISPR Knockout Consensus Signatures
Set type: gene perturbation
Association: gene-gene associations by differential expression of gene A following perturbation of gene B
Measurement: gene expression by L1000 assay

DNA-damage regulated autophagy modulator 1. This gene is regulated as part of the p53 tumor suppressor pathway. The gene encodes a lysosomal membrane protein that is required for the induction of autophagy by the pathway. Decreased transcriptional expression of this gene is associated with various tumors. This gene has a pseudogene on chromosome 4. [provided by RefSeq, Jul 2008] (NCBI Entrez Gene Database, 55332)

Increased expression (250):
DNAJA3, CA2, CXCL12, CXCL14, SRC, BEX1, EEF1A2, C7, FABP4, MAP7, CPE, CHGB, SFRP1, MRPL19, MT1F, GATM, PEG3, CARHSP1, FRZB, LGALS13, EIF4EBP1, CLTB, ADM, HBB, SST,
NPIPB3, RRS1, ETFB, LYZ, MEN1, BEX4, ALDOA, MARCKS, IFRD2, TSPAN13, PXMP2, U2AF1, BTG3, GCH1, RPL26L1, COX7B, HSPB1, TFDP1, MAL, STMN2, GPA33, FABP7, CLIC5, CD200, NDUFAB1,
FHL1, DMAC2L, TM4SF1, CEACAM5, LTB, SEZ6L2, SLN, PLN, COG7, FAM162A, MT1E, CDCA4, NDUFB5, CKS2, ATP6V1H, LGALS2, COQ8A, PIGP, LAMP5, PLK1, SPINK5, ATP5F1C, COLEC11, TMEM50B, TFF1,
HIGD1A, HPGD, SPINK1, GSTO1, ADRA2A, NAGPA, RASA4, L1CAM, DNASE1L3, UGT2B28, PSMA7, CDC42, TXNDC9, RAB32, APOA1, RUFY3, MT1H, HMOX2, AK4, ATP6V0B, CEACAM1, S100A7, ZNF721, AURKB, GALNT6,
CD36, CGA, SERPINA3, ERAP2, PLPBP, ACTB, DCTPP1, ARL6IP1, TSPAN8, ZG16, STX7, MYL6B, ASF1B, PITX1, MT1G, MRPS33, HSBP1, ID4, GUSBP3, GATD3, METTL9, SLC16A1, S100P, H1-10, HSD17B2,
MZT2A, HOPX, ILK, CCNG1, FBLN5, ZNF160, ADH1B, PSMC3, AKR1B10, NFU1, IL32, DPYSL3, ESRP1, RPP40, DLK1, HSD11B2, FGF13, SPRR1A, TPM4, GPR171, ARPP19, SNRNP25, PAM16, ACAA1, RUVBL1,
PHC3, SNX5, HSPB8, SELL, COX4I1, MRPL17, HOXB7, IVL, TRMT2B, HMGCS2, BFAR, GUCY1A1, EIF1AY, MRPS28, THBS1, HSPD1, TFF2, COX5A, CITED2, TIMM8B, PPA1, GABARAPL2, TNNC1, GUCY2C, PPIF,
BTNL8, NHERF1, COX5B, OAZ1, SPARC, SNRPG, PPP4C, SLCO2A1, RPS27L, ATRAID, OIP5, CYTIP, GPC3, DCTN4, GNAS, WDR1, SLC25A20, GSTM3, PLEKHJ1, NSG1, PLVAP, BCL11A, NOLC1, TXNL4A, FGFR1,
KLF6, ETS2, QPRT, ATP8B1, MRPL18, LMO3, CPVL, LCP1, HOXC6, HINT1, APLP1, CCL19, LSM1, GEMIN2, DAXX, FABP5, EIF5A, SH3BGR, CDH1, PLA2G2A, NUP37, CHCHD2, ATP5PF, SERPINB5, MALL,
ATP5MC3, PI3, ASCL1, RIPOR2, YIPF5, PSMA6, CUBN, PAFAH1B3, CCNC, MYBL2, PEX3, PLA2G2D, NPM1, KRT20, MYL2, SULT1B1, CALML5, NDUFS4, CTSG, FZD6, ATF3, STK10, DOK4, UQCRC2, PDZK1IP1

Decreased expression (248):
CYP1B1, GCLC, CD9, IGFBP1, RRAGA, TPSAB1, YBX3, AGAP1, KRT15, S100A11, FCER1G, NOTCH2, SERPINF1, SPON2, ELOVL5, CD14, ACSL1, MAOA, BASP1, ADO, NBPF10, PRKAR1A, PMP22, KRT19, LCN2,
BPGM, GSDME, CHI3L1, BIK, DEGS1, BRD2, LGR5, ACSL3, VTCN1, CXCL1, PLBD1, COPS7A, DDAH1, CD81, SIDT2, PTPRD, PDLIM4, DROSHA, AKR1B1, BCHE, STK26, KANK2, RTN3, CD163, PTN,
WASL, CP, RARRES1, FCGR2B, APOD, APPBP2, ENO2, COL9A2, TLN1, DNMBP, SMAD7, CTSK, TAX1BP3, NKX3-1, PIR, RAB6A, FCGR2A, SSBP2, STC1, LTBP2, FTH1, ARL4A, TLK2, CXCL8, CPM,
PLAAT4, FASN, SMURF2, CYP1A1, GLUL, SH3BP4, CCL18, PLTP, C1QB, KYNU, TRIM37, SFN, EYA2, MMP7, IGLL1, MET, KIAA0930, DLG5, MLPH, CEBPA, GLA, AKR1C2, COCH, CCL20, IGFBP6,
IPO13, HS2ST1, SMC1A, MYB, PRF1, TAPBP, SIK1, HSD11B1, ARID1A, SLCO1B3, PDZD8, TGM2, KLHDC10, SIX2, APMAP, EML3, PIAS3, LRRC59, NACC2, MFHAS1, TPST2, ARHGAP22, SMYD3, KRT14, CX3CR1,
VSIG4, SATB2, SGMS1, TIMM22, SLC6A1, PER2, NOTCH2NLA, SPP1, ZSWIM8, ITGAM, ACACA, AGO3, GNAI1, KLK11, LAMB1, PIP, RSF1, ARNT, STK38, RERE, IRS2, KRAS, PICALM, SGPL1, ENAH,
CDK5RAP3, ENC1, PLCB3, ALDH1A3, RAMP1, SUSD6, SEMA3C, SORBS2, SCGB1A1, PLAAT3, SYBU, EMP3, CLGN, SLC5A6, FAM168A, WASF1, ALOX5, CDK19, REPIN1, KMT5B, VAV3, PAEP, DGS2, REG1A, RGS2,
GALNT1, GNLY, SNRNP70, SMARCA2, ZNF45, PIK3R1, NISCH, RXRA, TRIM29, TMEM184B, PLK2, HP, ERMP1, MED13, AGRN, ZBTB16, ANKRD10, PATZ1, GNA11, G6PD, NXF1, IRS1, PLPPR1, SPATA20, PXN,
RBFOX2, PHLDA2, NPTN, RPRD2, AQP3, SLC2A6, MPDZ, ERBB2, AKR1C1, VPS13B, S100A8, NBL1, HSD17B4, TRIOBP, TRIM8, IGF2R, CYP4B1, DDX3X, APOC2, CLPX, MUC4, FEM1B, PAPSS1, SUN1, PLXNA1,
WWC3, SNCA, CHST2, UGDH, SLC25A13, UTP18, FBXL14, GTF2H4, CCL4, APOC1, RELA, ODC1, CLCN4, TRIB2, OSR2, ALDH2, ARHGDIB, ATP1B1, BCAS3, CHD4, PPFIA1, ARHGEF12, ERBB3

Link: https://ncbi.nlm.nih.gov/gene/55332
